Gene set: DICER1_KO_GDS4504_584_mouse_bone marrow granulocyte-macrophage progenitors
Species: Mus musculus (genes given as human orthologs)
Database: Harmonizome dataset GEO Signatures of Differentially Expressed Genes for Gene Perturbations
Study: GDS4504
Link: http://www.ncbi.nlm.nih.gov/geo/query/acc.cgi?acc=GDS4504
Set type: gene perturbation
Association: gene-gene associations by differential expression of gene A following perturbation of gene B
Measurement: gene expression by microarray

Increased expression (224):
ACP7 ADAD1 ADCY2 ADGRG5 ALG14 AMBP ANAPC2 ANKRD10 ANXA4 AP3B1 APIP ARHGAP33 ARHGAP44 ARK2C ARSA ART3 ASAP3 ATF2 BAP1 BHLHE22 BHLHE40 BICD2 BRCC3 CALHM4 CALHM6
CASQ1 CAV2 CCNA1 CD14 CD8B CDH15 CDKN1A CFTR CHST12 CLPB COP1 CPB1 CPNE7 CRHR1 CRISP2 CSF1R CSF3 CSGALNACT1 CST11 CST6 CTTN DBT DCST1 DDN DDX25
DFFB DUSP22 EBF2 EEF1E1 EFCAB9 EIF1AX ELK3 ELMO3 ENTPD1 ESYT3 FHDC1 FMNL3 FXYD6 GBA1 GBE1 GFPT1 GGT6 GJA4 GLIPR1L2 GLIS3 GLTP GPX8 GXYLT2 HARS1 HGSNAT
HIVEP3 HOXA2 HOXC8 HSPA9 HTRA4 IL18BP IL1R2 IL21 IL9 IPMK JAK2 KBTBD4 KCNE2 KLF15 KLF2 KRT83 LAG3 LCN2 LMAN1 LMNA LOC389895 LRCH2 LRG1 LRRC24 LSM1
LYG2 MEGF6 MEIS3 MFSD6L MGAT4C MIXL1 MOCS2 MPDZ NCLN NCOA2 NDUFA11 NEK5 NEMP1 NKD1 NKX6-2 NLRP3 NNAT NR2F1 NSD3 NT5C1B NUCB1 NUPR1 OR4C3 OR5D16 OTOR
OTX2 PADI1 PAK2 PAQR7 PCNA PDCD6 PGBD5 PGM3 PHAX PHF2 PIP5KL1 PKN3 PLAAT5 PLPP3 PLPPR2 PLXND1 POLE2 PPP1R9A PPP2R2A PPP4R3B PRMT2 PRND PRPF40B PSCA PTPRM
RASD2 RBM12B RECQL4 RGL3 RLN1 RNF128 RNF186 RP1L1 RPL15 RSPH1 RWDD2B SAPCD1 SELENOV SERPINA7 SF3A1 SF3B5 SLC12A6 SLC12A7 SLC30A5 SLC38A1 SLC41A3 SMARCAL1 SMARCE1 SMIM22 SOWAHA
SPATA6 SPZ1 SSB ST6GALNAC2 STK40 STOML2 SULT1E1 SYCE1L SYCP1 SYS1 TEX38 TGFBRAP1 TJP2 TKT TLCD2 TM9SF3 TMC4 TMEM164 TMEM213 TMEM68 TNFRSF21 TPH2 TPM3 TPTE2 TRAM1L1
TREH TRHDE TRIML1 TRPA1 TSEN15 TSPYL1 TTC39A TUBB4A TUBG2 UBASH3A UBASH3B UFD1 UMOD VGLL1 VLDLR VPS37D VSIG4 WFDC5 WNT16 YEATS4 ZMYND11 ZNF236 ZNF282 ZNF521

Decreased expression (241):
RBM19, HEY2, DUSP23, PUS10, GJC2, PLA2G5, LOC102723899, HSDL1, CCDC54, SYF2, MTMR6, MATN2, RPP25, PPP1R13L, CPXM1, STAC3, NGB, CHRNG, CIDEB, FGF8, HCAR2, PNMA3, CANX, SFT2D1, ZNF354C,
ZBTB32, PPIL6, LMAN1L, CCN2, PRKG1, MMS19, PDK4, SPCS2, SLC35B3, SHTN1, TWIST1, PTPN23, CLEC4C, NHSL2, SULT1B1, MB21D2, EPHX4, LIPK, TNMD, OGN, FAM217A, RAB44, TSSK6, MKRN3, KCNQ1,
TIE1, GLRB, MBNL3, MYOM3, APBB3, PI4K2B, COL6A1, DRC10, CDH18, RAPSN, SLC51B, PALMD, APOF, NDEL1, TTC12, TPBG, PTGR3, SNX29, DRAXIN, MAL2, QPCT, RAD54B, CSNK2A2, SULT2B1, TMEM130,
C1QA, BEX4, DTD2, SNX20, LDLR, TOP1, PCDHA12, PLA2G12A, MPEG1, ZNF451, CCDC175, JOSD2, GJB5, IZUMO4, SLC28A3, RAB5C, KRT35, PLCXD3, KLHDC10, HPCAL4, DHRS11, ZCCHC8, FOXN4, CXCR3, TMPRSS11F,
ATF3, CACNA1E, TMEM184A, STK10, HAO1, AKNAD1, SCN4B, TMPRSS15, TMT1A, VPS13B, SEPTIN3, OIT3, TBXT, AHRR, MRPL32, ZFP42, SULT6B1, UBQLN2, TMIGD1, ISYNA1, SKIC8, HMX1, DLX6, UBL7, PLA2G12B,
RHOT2, KHDC1L, SSH3, SMARCA1, IYD, ARL13A, SNCG, ACAA2, SOX30, TOX4, MICALL1, PWWP2B, YBEY, PFKFB1, CCDC17, SRGAP1, GATAD1, YY1, ROCK1, CNPPD1, CRELD1, NDUFS4, MYCBP2, ETFA, GALNT1,
DNAI3, STX7, GPR33, CYB5R1, ZNF354B, PATL2, TNNC2, DUSP26, KIF2B, MVB12B, ZNF354A, IQUB, SUB1, PYROXD2, MIA2, NR0B2, GDAP2, ACTB, NLGN2, FSTL1, CLCA2, CYP2C8, TACR1, RFX4, F13B,
EHD3, RACGAP1, ADCY4, SPINT4, FAT2, PPM1N, DNAAF6, PSD2, ANKRD54, RABEPK, KCNA3, ZBTB1, CRPPA, MIP, SELPLG, HAAO, PAK6, CDH11, ECEL1, UFSP2, GRID2IP, RGS11, RHOA, RGN, UBAP2,
DNAH17, TUBGCP2, TTLL10, PPP2R2B, HMX2, HMGXB3, KRTCAP3, NECAB1, XIRP1, BOK, CCDC3, LRTM2, TMEM171, NHERF4, G6PC2, BMP2, OLA1, RNF123, NCMAP, MYH1, MORN4, TSNAXIP1, NOP58, ELMOD2, CTNNA2,
TMEM70, MYMK, CCDC81, OR52N4, PGLYRP1, TMEFF2, CRISP1, DENND2B, CORO1A, CABP2, MMP2, PA2G4, MARCHF9, FGF20, PPARGC1A, KIRREL1
